CPC006 HCC515 24H-curcubitacin i-10.0
Homo sapiens, Enrichr library LINCS L1000 Chem Pert

Set type: genes differentially expressed after treatment with a drug or compound
Resource: https://clue.io/

Up-regulated or higher (135):
AAGAB, AASS, ABI2, ACTG1, AKR1B1, ANGPT2, ANKRA2, ANP32A, ANP32E, ARF4, ARHGAP12, ARHGEF3, ARIH2, ASB4, ASCL1, ASRGL1, AVEN, BAP1, BET1, BMP7, BTN3A3, C11ORF48, C2CD5, C2orf68, CACNG4,
CACNG5, CAP1, CAPG, CAPN10, CBX3, CCDC106, CCDC25, CCL25, CCR3, CCR9, CD40, CDC40, CDH15, CDH3, CDHR1, CDKN3, CEP76, CHRNA4, CHRNA9, CLCN4, COL19A1, COL1A1, CPD, CRKL, CROCC,
CYLD, CYP2E1, CYP2J2, CYP2W1, DAPK1, DBH, DCAF10, DCAF6, DCTD, DGAT1, DNAJC22, DST, EDEM3, EEF1D, EFR3B, EIF5B, ENDOU, EOLA1, EPHA3, ERAP1, ERLIN1, FERRY3, FFAR2, FTSJ1, HAUS5,
HCFC2, HDAC6, HDGFL3, HEY1, HHLA1, HIGD1B, HIGD2A, HLF, HLTF, HMX1, HNRNPH2, HSD17B11, HSPH1, HTR5A, IKBKB, INF2, IPPK, IRS4, ITGA4, JPT2, JUN, LAP3, LMO4, LOXL1, LYRM1,
MAIP1, MAP4K5, MPC2, MPIG6B, MRM2, MVB12B, NFATC4, NOSIP, OASL, OTULINL, PAX4, PDIA3, PHGDH, PLA2G2E, PMM2, PNOC, POLE2, PPAN, PPARG, PPP3CA, PRAF2, PTK2B, RAD51C, RTF2, STIMATE,
SYK, SYNGR3, TAF4, TCERG1, TP53, TRIM13, TSC22D3, UMPS, VWA7, WASHC3

Down-regulated or lower (192):
ABCD1, ABHD5, ACTR5, ADAM3A, ADAM5, ADAMTS2, ADAMTS9, ADAR, ADCK2, ADCY1, ADGRA2, ADGRE3, ADO, AGGF1, AKT1, AKTIP, ALAD, ALDH6A1, ALOX12, ALOX12B, ALPL, AMD1, AMH, ANAPC5, ANK2,
ANKHD1, ANKRD12, ANKRD2, ANXA2, APOA1, APPBP2, ARAP3, ARL1, ARL6IP4, ARTN, ASTN1, ATP5PD, ATP6V0A1, ATP6V0A2, ATP6V1D, ATP8B2, ATP8B4, AURKA, B3GNT3, B4GALT7, BBLN, BCAR3, BCL6, BLNK, BLOC1S1,
BMAL1, BRAP, BZW1, C14orf93, C7, CACNG1, CALD1, CALM1, CALR, CAPN3, CAPNS1, CASP10, CCL18, CD164, CD24, CDC16, CDC27, CDH18, CDK1, CDKL3, CDKN2D, CENPN, CES3, CHL1, CHN1,
CHRNA4, CHST3, CIAO3, CLDN7, CLPP, CLTCL1, CLUL1, CMAHP, CNOT4, CNTNAP1, COMT, COPB2, COX5B, CPNE6, CRB1, CRISP3, CRK, CYP2C9, DCAKD, DEGS1, DLK2, DNASE2, DOCK9, DPF2, DPY19L2P2,
DUSP3, EED, EGFR, EHD1, EIF4EBP1, ELAVL4, EPHA3, ERG, ETF1, EVX1, FBXW4P1, FMO2, FOLH1, FXYD3, FXYD7, GABBR1, GABRG2, GAS7, GFI1B, GLRX, GMIP, GMNN, GPLD1, GPR161, GPX7,
GUCY1A2, H2AC4, H2AC6, H2AC8, HESX1, HIF1AN, HLA-DMA, HPCA, ICE1, IGF1R, IGFALS, IGFBP1, IKBKE, IL16, IL1R1, IPO9, JMJD6, KIFBP, KLHL22, KLK13, LAMA3, LDAH, LHCGR, LINC01565, LRRC41,
LSR, MBTPS1, MFNG, MTCL1, NFIB, NFX1, NPEPL1, NRCAM, NRIP3, OPLAH, OXCT1, PAFAH1B1, PAFAH1B3, PIP4K2B, PPP1R13B, PSMG1, PTPRC, RASA1, REEP4, RETREG2, RNF128, RPA1, RPL39L, RREB1, RRN3,
SACK1E, SATB1, SMYD3, SNHG20, STAT5B, STX4, SUGCT, TGFBR2, TIMM10B, TIMM17B, TMED10, TMEM267, TRAM2, TRAPPC6A, VCP, WDR83OS, XBP1
